Organism: Mus musculus
Source: Enrichr library SysMyo Muscle Gene Sets
Set type: genes differentially expressed in disease samples or models against controls
Resource: http://sys-myo.rhcloud.com/

Up-regulated or higher (139):
- Abat (4-aminobutyrate aminotransferase)
- Acsl6 (acyl-CoA synthetase long-chain family member 6)
- Adamts9 (ADAM metallopeptidase with thrombospondin type 1 motif 9)
- Ahnak2 (AHNAK nucleoprotein 2)
- Ankrd1 (ankyrin repeat domain 1)
- Appl2 (adaptor protein, phosphotyrosine interaction, PH domain and leucine zipper containing 2)
- Armcx4 (armadillo repeat containing, X-linked 4)
- Atf3 (activating transcription factor 3)
- Atp11a (ATPase, class VI, type 11A)
- B2m (beta-2 microglobulin)
- BC022687
- Bex1 (brain expressed X-linked 1)
- Bst2 (bone marrow stromal cell antigen 2)
- Btnl9 (butyrophilin-like 9)
- Ca4 (carbonic anhydrase 4)
- Casq1 (calsequestrin 1)
- Ccn2 (cellular communication network factor 2)
- Ccnd2 (cyclin D2)
- Cfap119 (cilia and flagella associated protein 119)
- Clip4 (CAP-GLY domain containing linker protein family, member 4)
- Cln6 (ceroid-lipofuscinosis, neuronal 6)
- Cmpk2 (cytidine/uridine monophosphate kinase 2)
- Cnn2 (calponin 2)
- Cnn3 (calponin 3, acidic)
- Comt (catechol-O-methyltransferase)
- Coro6 (coronin 6)
- Cpeb3 (cytoplasmic polyadenylation element binding protein 3)
- Csrp3 (cysteine and glycine-rich protein 3)
- Cxcl9 (C-X-C motif chemokine ligand 9)
- Dgcr6 (DiGeorge syndrome critical region gene 6)
- Dmxl2 (Dmx-like 2)
- Dtx3l (deltex 3-like, E3 ubiquitin ligase)
- Dusp18 (dual specificity phosphatase 18)
- Ednrb (endothelin receptor type B)
- F11r (F11 receptor)
- F3 (coagulation factor III, tissue factor)
- Fabp4 (fatty acid binding protein 4, adipocyte)
- Fnip2 (folliculin interacting protein 2)
- Frmd5 (FERM domain containing 5)
- Gbp3 (guanylate binding protein 3)
- Gbp7 (guanylate binding protein 7)
- Gdf15 (growth differentiation factor 15)
- Gm9899 (predicted gene 9899)
- Gnb3 (guanine nucleotide binding protein (G protein), beta 3)
- Gpc1 (glypican 1)
- Gpr160 (G protein-coupled receptor 160)
- Gsta4 (glutathione S-transferase, alpha 4)
- Gtf2b (general transcription factor IIB)
- H1f0 (H1.0 linker histone)
- H1f2 (H1.2 linker histone, cluster member)
- H2bc21 (H2B clustered histone 21)
- Hcn1 (hyperpolarization activated cyclic nucleotide gated potassium channel 1)
- Hk1 (hexokinase 1)
- Ifi202b (interferon activated gene 202B)
- Ifi35 (interferon-induced protein 35)
- Ifi44 (interferon-induced protein 44)
- Ifih1 (interferon induced with helicase C domain 1)
- Ifit1 (interferon-induced protein with tetratricopeptide repeats 1)
- Ifit2 (interferon-induced protein with tetratricopeptide repeats 2)
- Irf7 (interferon regulatory factor 7)
- Irf9 (interferon regulatory factor 9)
- Irgm1 (immunity-related GTPase family M member 1)
- Irs1 (insulin receptor substrate 1)
- Kank2 (KN motif and ankyrin repeat domains 2)
- Kifc3 (kinesin family member C3)
- Kyat3 (kynurenine aminotransferase 3)
- Lad1 (ladinin)
- Lgals3bp (lectin, galactoside-binding, soluble, 3 binding protein)
- Lnx1 (ligand of numb-protein X 1)
- Lrrc4b (leucine rich repeat containing 4B)
- Ly6e (lymphocyte antigen 6 family member E)
- Mapt (microtubule-associated protein tau)
- Mgll (monoglyceride lipase)
- Mlxipl (MLX interacting protein-like)
- Mmp15 (matrix metallopeptidase 15)
- Mtr (5-methyltetrahydrofolate-homocysteine methyltransferase)
- Mybpc2 (myosin binding protein C, fast-type)
- Nabp1 (nucleic acid binding protein 1)
- Ndrg4 (N-myc downstream regulated gene 4)
- Nr4a1 (nuclear receptor subfamily 4, group A, member 1)
- Oas2 (2'-5' oligoadenylate synthetase 2)
- Oasl1 (2'-5' oligoadenylate synthetase-like 1)
- Oasl2 (2'-5' oligoadenylate synthetase-like 2)
- Optn (optineurin)
- Pacrg (PARK2 co-regulated)
- Parp10 (poly (ADP-ribose) polymerase family, member 10)
- Parp12 (poly (ADP-ribose) polymerase family, member 12)
- Parp14 (poly (ADP-ribose) polymerase family, member 14)
- Pcx (pyruvate carboxylase)
- Phf11d (PHD finger protein 11D)
- Pisd-ps1 (phosphatidylserine decarboxylase, pseudogene 1)
- Plin3 (perilipin 3)
- Rbp7 (retinol binding protein 7, cellular)
- Pparg (peroxisome proliferator activated receptor gamma)
- Ppfia1 (protein tyrosine phosphatase, receptor type, f polypeptide (PTPRF), interacting protein (liprin), alpha 1)
- Ppp1r3c (protein phosphatase 1, regulatory subunit 3C)
- Prkar1a (protein kinase, cAMP dependent regulatory, type I, alpha)
- Prps2 (phosphoribosyl pyrophosphate synthetase 2)
- Prxl2a (peroxiredoxin like 2A)
- Psmb10 (proteasome (prosome, macropain) subunit, beta type 10)
- Psmb9 (proteasome (prosome, macropain) subunit, beta type 9 (large multifunctional peptidase 2))
- Rapsn (receptor-associated protein of the synapse)
- Rnf213 (ring finger protein 213)
- Rnf38 (ring finger protein 38)
- Rsad2 (radical S-adenosyl methionine domain containing 2)
- Rtp4 (receptor transporter protein 4)
- S100a1 (S100 calcium binding protein A1)
- Scx (scleraxis scleraxis bHLH transcription factor)
- Sgk1 (serum/glucocorticoid regulated kinase 1)
- Sh3bp4 (SH3-domain binding protein 4)
- Slc2a1 (solute carrier family 2 (facilitated glucose transporter), member 1)
- Slc2a4 (solute carrier family 2 (facilitated glucose transporter), member 4)
- Slc38a1 (solute carrier family 38, member 1)
- Slc6a8 (solute carrier family 6 (neurotransmitter transporter, creatine), member 8)
- Slc7a1 (solute carrier family 7 (cationic amino acid transporter, y+ system), member 1)
- Slco2b1 (solute carrier organic anion transporter family, member 2b1)
- Slfn2 (schlafen 2)
- Smpd1 (sphingomyelin phosphodiesterase 1, acid lysosomal)
- Snta1 (syntrophin, acidic 1)
- St3gal5 (ST3 beta-galactoside alpha-2,3-sialyltransferase 5)
- Stat1 (signal transducer and activator of transcription 1)
- Stk39 (serine/threonine kinase 39)
- Sun3 (Sad1 and UNC84 domain containing 3)
- Tceal8 (transcription elongation factor A (SII)-like 8)
- Ten1 (TEN1 telomerase capping complex subunit)
- Tgm2 (transglutaminase 2, C polypeptide)
- Tmcc3 (transmembrane and coiled coil domains 3)
- Tmem144 (transmembrane protein 144)
- Tmem35a (transmembrane protein 35A)
- Tmprss13 (transmembrane protease, serine 13)
- Tnnt1 (troponin T1, skeletal, slow)
- Togaram2 (TOG array regulator of axonemal microtubules 2)
- Trim30a (tripartite motif-containing 30A)
- Ttll1 (tubulin tyrosine ligase-like 1)
- Ugp2 (UDP-glucose pyrophosphorylase 2)
- Usp18 (ubiquitin specific peptidase 18)
- Xaf1 (XIAP associated factor 1)
- Ybx2 (Y box protein 2)
- Zc3hav1 (zinc finger CCCH type, antiviral 1)

Gene list: MGS1239 Murine age9to12wk heart oral dose fatty acid triolein PPARalphaKO v WT GSE30495
Study: GSE30495
